Organism: Homo sapiens
Source: BioGRID ORCS
Library: Avana (CRISPRn, knockout, Cas9)
Format: Pool, negative selection
Genes scored: 17670
Analysis: CERES
Hit criterion: Score.2 (FDR) < 0.05
Study: Meyers RM (2017), PMID 29083409

Hits (1979):
RAN, YARS1, PSMB3, PSMA6, POLR2L, PSMD7, SMU1, SNRPB, PHF5A, LSM2, PSMA3, RPL37, SARS1, EEF2, SF3A1, YRDC, CDC123, CNOT3, SNRPD1, PSMA1, ESPL1, PSMD14, CHAF1B, WEE1, POLR2E,
POLR3A, WDR43, NEDD1, RUVBL1, INTS11, TBC1D3C, RPS20, PSMB5, ETF1, MMS22L, SNRPF, PCNA, SNRNP200, MED30, GINS2, RPL12, KIF11, LYRM4, HNRNPK, DDB1, NIP7, ANKLE2, EIF2S1, CDC20, EIF2B3,
RNGTT, TRMT112, POLR1C, KPNB1, PRPF19, BUB3, LUC7L3, CDC45, SNRPA1, DTYMK, MED1, POLR2I, SOD1, SF1, UTP15, NUDT21, PAFAH1B1, PDRG1, NCBP2, PCBP2, KARS1, LRR1, CDK1, POLR2J, CCT3,
POLR3H, RPL18, PRPF8, DDX49, XAB2, MED8, RPS17, COPB1, NOP56, PELP1, AIRIM, U2AF1, FARSB, GTF2B, PRPF31, RPL23, MTOR, RPL19, POLD3, MASTL, CKAP5, DPAGT1, CDK7, POLR2A, INTS9,
RACK1, OSGEP, RPS11, VCP, CSNK2B, TOP2A, WDR18, PSMA5, DBR1, RPL27, SAE1, UTP4, WDR82, ATP6V0C, SNAPC1, RRM1, PSMD13, SBDS, RFC2, CHEK1, TXNL4A, RPS13, RPL7, SPC24, VPS25,
PRPF38A, SF3A2, DONSON, METTL16, RPL14, CDC7, EXOSC8, HSPA9, DHX37, ARL2, TARS1, UBTF, RNPC3, RPS29, NEDD8, RPS6, NOL10, PSMA2, ERH, ACTL6A, RPL4, ATP6V1F, SS18L2, EIF3A, RPS15A,
TRAPPC3, PRELID1, COPB2, SF3B5, PSMD6, NUP43, TPX2, RPL10A, EIF3CL, RUVBL2, ORC6, BUD31, RBM22, CLNS1A, CDC27, TCP1, COPG1, PFDN2, NUS1, NCAPG, SRSF7, PMPCA, TSR1, COPS3, DYNLRB1,
EIF3I, POP5, PGD, RCC1, NCAPH2, SRBD1, BUD23, SNAPC5, DUT, UBL5, CLP1, SEC13, RPL9, MIS18A, FAU, POLR1A, RPAIN, RRM2, EIF5, CWC22, NACA, MTBP, SRSF3, RPLP2, TUT1,
RPL24, RPA1, AURKB, MCM7, CARS1, UBR4, ADSL, PWP2, CCT4, SMC2, MED17, PRIM1, SPOUT1, CDC5L, CENPN, MED11, POLR2G, GTPBP4, SF3B3, XRCC6, POLE, PSMA4, RFC3, PSMC5, GINS1,
PDCD2, TRNT1, DDX10, COPA, PUF60, LSM8, YJU2, URB1, EIF3G, TONSL, NCAPD3, SCAP, RPL3, SF3B4, GPN1, DNAJC17, MYC, CRCP, CAPZB, POLR3K, ATP6V0B, CPSF4, POLR2B, ARCN1, CDC16,
TIMELESS, XRN2, RABGGTB, CENATAC, DHX33, PSMB4, CHMP5, SNAPC2, RPL11, TBC1D3H, SSRP1, RPS3, THAP1, POLR3B, RPLP0, POLR3F, GEMIN5, SNRPC, TINF2, MED26, PPWD1, NAA50, ELL, CHMP6, RPL7A,
MCM2, CRNKL1, POLE2, LONP1, PSMA7, RSL24D1, YKT6, COPS6, NELFB, ASF1B, INTS5, ALDOA, MCM5, ECD, CLTC, ELOB, AARS1, NARS1, MRTO4, WDR75, EIF4A1, SRSF2, ATP1A1, CUL1, BIRC5,
MARS1, SSU72, RPS28, CHAF1A, IARS1, PFDN6, DNM2, RPL31, SRSF11, DYNC1H1, RPS16, DDX54, SNRPB2, ATP6V1A, SNRPD2, ZPR1, SUPT6H, RPL18A, RPL35, SF3B1, LSM7, SF3A3, SNW1, TRPM7, ARIH1,
CCNA2, FNTB, THOC7, GMPS, XPO1, RPL17, ALG11, POLR2C, MAK16, CDC23, PRMT1, MED22, SART3, CDK9, PSMG4, NCAPG2, WDR74, HARS1, DDX56, RPS9, NFS1, IK, NOP9, DDX41, MED6,
U2AF2, BRPF1, WDHD1, AURKA, GTF2A2, PSMC3, PPP1R15B, EIF1AD, DDX47, CSE1L, SNAPC3, RACGAP1, FBL, GRWD1, DHX8, TTC27, MED4, GPN2, UBE2M, HYOU1, ANAPC11, SRP54, RPL8, RPL5, PRPF38B,
TAF1C, ECT2, EIF3E, DHDDS, FEN1, RAE1, RPL37A, CDCA8, EIF2B1, CIAO3, PMPCB, RBM25, PDCD11, USP36, HNRNPH1, BUB1B, TUBGCP2, RPL32, RPS19, QARS1, RANGAP1, RSL1D1, CHMP2A, PCID2, PSMD3,
RABGGTA, UPF2, SNU13, NMD3, RPA2, EFTUD2, HAUS1, VPS13D, SNRPG, POLR2D, NUP85, MDN1, CTCF, USP5, GUK1, SFPQ, RPP21, IMP4, GPN3, FOXD4, SNRNP25, NUF2, RPS8, RPS25, HSPE1,
DTL, CFAP298, EIF2B2, UPF1, SNRNP70, PPP1R8, DDX55, SASS6, PPP6C, SDE2, NUP160, YPEL5, HAUS5, NAE1, ISY1, RRP12, EIF4A3, ZBTB11, CDC6, PRC1, TANGO6, DYNC1I2, EIF3M, CCND1, ZMAT2,
SENP6, TIMM10, RMP64, NUP93, CEP43, SNRPE, TOP3A, TNPO3, SEC61A1, ANAPC2, RPP40, TOMM22, POLR2K, H3C15, SMN2, ZNHIT2, HEATR1, IMP3, NUP133, WDR55, RPS27A, MIS18BP1, MDM2, EIF3D, PRPF6,
NAT10, COG3, DARS1, CIAO1, TRAPPC1, SACM1L, KANSL3, BYSL, UTP20, LTO1, KDM2A, PHAX, RPS18, WDR77, NOC4L, RPE, CENPK, JAZF1, TFRC, BRF2, ATP6V1G1, RBM19, NHLRC2, TAF6, KIF23,
TBCB, RPS24, RPL27A, NOP10, TXN, ANKRD20A2P, EXOSC10, ACO2, RPS23, NIFK, GTF2E1, SEH1L, RBBP5, COPZ1, INTS4, INTS6, PAK1IP1, NOC3L, ALG2, EXOSC4, DMAP1, ASH1L, RBM14, TRIAP1, PSMB2,
UBA2, AK6, AFG2B, SNRNP35, NOL9, PCBP1, POLD1, WDR12, CPSF1, RIOK1, RPS14, CDT1, KCMF1, PLK1, RPA3, ILF3, TAF7, TUBG1, RPN1, RPS12, PRPF4, PPP4C, FCF1, VARS1, TAMM41,
GSPT1, COPS5, NDC80, ARMC7, RBM39, YARS2, TICRR, RBM48, CENPW, COPS4, NDOR1, MED9, TRAIP, POLR2F, BRIX1, SMG6, SDHB, KRR1, DAD1, PSMD4, TRRAP, NRBP1, SAP18, PSMB6, HNRNPC,
COPE, CPSF2, SRP14, CCNH, SLU7, FBXO5, SAP30BP, NUTF2, MED10, NSF, NUP205, MAT2A, ZNF830, WNK1, UFD1, XPO5, SMC4, INTS14, SBNO1, EXOSC6, INTS1, GINS3, NPLOC4, WARS1, PSMD1,
TRAPPC4, RAD51, HINFP, PRMT5, RPF2, SRRM1, ST20-MTHFS, H2BC11, LSM3, POLA2, IPO11, EXOSC2, SCFD1, SETD1A, WDR3, NCBP1, WDR73, ACTR6, PCF11, HSPA5, DCTN6, UBA5, CHERP, NAPA, MED20,
PPP2R3C, TUBB, EBNA1BP2, NAA15, SNIP1, TTK, CDK4, NOP58, PPP1R10, ZNF217, CHMP4B, CCT2, USPL1, KIN, MCM6, PABPN1, EP400, ICE1, TOPBP1, CDC37, GARS1, BMS1, SPC25, NLE1, SON,
CPSF3, POLR1B, PAXBP1, RPAP2, UQCRH, PSMD2, USP7, POLR1H, PPAN, SNRNP27, NOB1, KAT8, GET3, DENR, INTS3, MTREX, GNL2, DDX42, CHCHD4, AFG3L2, CACTIN, SOD2, CCDC174, RPAP1, MCM3AP,
GNL3, KRABD5, HSPD1, MAD2L2, COPS8, MCM4, ICE2, SYMPK, HIRA, SYF2, UFM1, CNIH4, PRPF3, GET1, METTL14, INCENP, PAM16, ANAPC4, PHB1, TBCC, URI1, NOP16, ALG14, HDAC3, NOP2,
SUPT5H, RFT1, PLK4, AHCTF1, TKT, ISCU, PSMC6, ZNHIT3, RPLP1, AFG2A, PSMC1, RPL13, HNRNPU, TSPYL5, RPL15, WBP11, DCTN5, RFC5, CDC42, POLR1E, PKMYT1, MED19, ESF1, MED18, WDR24,
ZNF574, TRAPPC8, SMC3, TUBGCP3, ZNF492, BANF1, TGS1, POLR2H, CRLS1, LSM4, ANAPC1, PDAP1, HMGCS1, HAUS6, RPP30, HNRNPL, SRP72, MED7, CCT5, UBA3, STX5, SHQ1, SRFBP1, MFAP1, TRAPPC5,
SLC7A5, PSMD11, GTF2H4, CHD4, CRKL, GTF3A, EFL1, EIF5A, TOMM40, PREB, NUDC, TMA16, MRPL33, NCAPH, CDIPT, CIAO2B, NXF1, PABPC1, RRP1, TEX10, ACTR8, GRPEL1, DHFR, SF3B6, ZNF207,
RPP14, BCLAF1, CMTR1, PTPN23, ACTR1A, SUGP1, NOP14, EIF3H, TUBB4B, CCT6A, HNRNPM, ATR, POTEG, TBCA, ACTB, RBM8A, IPO9, ZNHIT6, PRELID3B, PAF1, GGPS1, TUBGCP4, TMED7, DR1, OIP5,
SF3B2, UBA52, SUPV3L1, MPHOSPH10, NRF1, UTP3, SMARCE1, RPL36, MRGBP, GOSR2, WDR70, ELAC2, RPL26, SART1, ZC3H8, PPP2CA, PPP1R11, TUBGCP5, TTI1, PSMC2, PPARGC1B, DDX51, DHX15, PIK3C3, DDX23,
BANP, MNAT1, WDR5, TAF8, EAF1, CCDC86, NRDE2, EXOSC5, AQP7, MVD, LTV1, PPP1R2, ZBTB17, NDUFS5, NOPCHAP1, INTS10, PI4KA, LDB1, RNMT, MBTPS1, EIF1, RBMXL1, NOL6, SGF29, RBBP4,
MRPL21, NUCLEOLIN, PPIE, ZMAT5, FARSA, PRPF40A, EEF1G, CIAPIN1, AP2M1, CHORDC1, EIF4G2, RRS1, DHODH, PPP1R12A, PLRG1, RBBP6, CDCA5, MFN2, SMG1, GBF1, UTP18, NPAT, DNAAF10, UBE2D3, DCTN2,
SAMD4B, TIMM44, RICTOR, ABCF1, SNAPC4, MCM3, RMI1, CAD, NSA2, PDPK1, SPDL1, MRPS21, NVL, KRI1, NFYC, PFDN1, LSM6, CTNNBL1, DIS3, CINP, DDX18, TYMS, MED28, SPCS2, TARS2,
PMF1, ZNG1B, THOC1, IPO13, CCT8, CMPK1, TTI2, CUL2, HJURP, NSMCE3, SLC2A1, RBM17, AP2S1, MYBBP1A, GAPDH, SLC7A6OS, VPS28, NELFA, CSTF1, BORA, RPS2, RPS7, RPTOR, ALG1, TTC1,
CEBPZ, EIF2B5, GPS1, PGS1, TTC4, EIF2B4, NAMPT, CEP131, NUP98, DDX11, VMP1, GTF2E2, ABCE1, RRN3, TMEM258, DHPS, TRAPPC11, NOL7, ZCCHC9, THOC5, RIOK2, WDR46, AMD1, SNF8, RRP7A,
C19orf53, DCTN3, MEPCE, ATP5F1B, ZCRB1, ATP5ME, WTAP, VRK1, THOC3, MYH9, PPP2R1A, HAPSTR1, GINS4, NSMCE1, CYCS, RPIA, RPS5, DDOST, ERCC2, COPS2, MARS2, LCE1C, SEC61G, RAD21, NOL12,
EIF3B, ILF2, MRPL4, ANKRD49, EPRS1, TAF2, UBE2L3, H2BC13, ZNF559, ACTR2, HAUS3, CTDP1, FAM25G, LARS1, ARF4, RPL23A, RPS3A, PSMB7, DDX20, CENPA, GTF2H1, SNRPD3, RCL1, EXOC3, NUP214,
ARGLU1, PFAS, GMPPB, TARDBP, UBAP1, BOP1, RGPD6, FDPS, NUP155, VPS41, VHL, MED29, GJA3, UBR5, TERF2, AKIRIN2, LETM1, BCAS2, SUPT16H, RBBP8, SMARCB1, ZBTB35, METTL3, XRCC5, DHX36,
MRPL49, KLC2, ATP2A2, PPIL4, CNOT2, SGO1, IPO7, UMPS, SDHC, TSG101, AQR, TADA3, SUMO2, UBC, CDK11A, CSNK1A1, NOLC1, NAA20, COASY, PPAT, CDC40, RPL38, AHCY, HAMP, THG1L,
TXNL4B, TCOF1, MMS19, SKA3, GATA3, TOP1, NMT1, GEMIN6, PAICS, PPP1R7, SMNDC1, ATP6V1E1, RNF8, EIF4G1, TSEN2, UBE2H, OR4F4, RTTN, FIP1L1, SDHD, SRCAP, PCYT1A, CHTF8, PTPMT1, RPN2,
GFPT1, PHB2, PSME1, TBL3, SEM1, AARS2, ELP5, SLC25A3, PPIL2, CDK2, PWP1, STIL, RPAP3, HYPK, SLC39A10, GABPA, TBCD, RPF1, EIF3F, PPP4R2, MEAF6, SDHA, GEMIN4, IARS2, ATP5MF,
CHCHD1, MOCS3, GGTLC2, POLR1F, SRSF1, SIN3A, PLA2G10, SNUPN, BIRC6, TIPIN, MIS12, PES1, RPS15, MCMBP, PELO, HMGCR, EXOSC7, RAD51D, CHMP3, CSTF3, STRAP, ESS2, NUP88, PYM1, EARS2,
PC, SKP1, MLST8, MRPL53, GALP, ACLY, HSD17B12, PSMG3, SKIC8, EMC3, DDX24, FAM32A, TLN1, RBM28, RTCB, THAP11, MVK, TEDC1, ATP5F1D, CYC1, CSDE1, POT1, KMT2D, KRAS, BUD13,
CHMP7, NHP2, STX18, CWF19L2, PSMG1, TRPS1, ATXN7L3, BCAR1, SLC39A7, RPL6, CCNB1, BRAT1, NFRKB, IFITM3, ZC3H18, RPL17-C18orf32, MRPL18, TICAM2, HAUS4, RUMY2, HGS, RHEB, IFITM2, SFSWAP, SEPHS1,
RCOR1, QRICH1, ALG1L1P, DNAJC9, EIF6, HAUS8, RFFL, TOE1, ELP6, INTS7, LSM5, XRCC3, FPGS, SRP19, DDX21, UFL1, PTPA, SSBP3, ZW10, OR5K2, LSG1, INTS13, TELO2, CNN2, NOM1,
NOTCH2NLA, DRAP1, SYS1, KRTAP5-7, FARS2, MYO1H, FAM86B1, REV3L, NUP153, GTF2A1, KNTC1, RAB10, ACTR10, UBE2N, TAF5, GTF2H2C, RAD17, MICOS10, C1D, LRRC37B, MRPS23, CWC27, CSNK1D, OR7A17, BTAF1,
SRSF10, MRPL57, SERBP1, H2BC14, TACC3, METAP1, ANAPC5, FMC1-LUC7L2, PNN, U2SURP, NAA35, TAF1B, 729574, POLR3C, EEF1A1, BARD1, ATF4, DDX59, PRORP, SRRM2, SCD, ELP3, TP53RK, DSN1, DPH3,
ATP5PB, SLC3A2, NOP53, PSMB1, NUBP1, EEF2KMT, GOLGA6L6, PPIL1, KRTAP4-2, BUB1, OR1J1, POU5F1B, PNPT1, RBX1, TERF1, LAMTOR4, YEATS4, CEP192, GLMN, BRCA2, TFIP11, NFYB, TUBA1C, ZNF511, LSM10,
DCLRE1B, LRRC37A3, ELP1, H2BC4, NDC1, SPDYE1, ROMO1, POLRMT, KTI12, RPL36AL, PPP6R3, PYROXD1, RRP9, HMGN2, DDX27, USP8, ORC1, AGAP6, TMX2, EWSR1, TFDP1, UBE2I, DNAJC8, RBAK-RBAKDN, INTS15,
GNB1L, TRIT1, WDR26, TBP, URB2, MRPL14, DCTN1, PDE4DIP, DDX39B, MRPL43, MRPS11, NOL8, LINC03124, PTCD3, WAC, MAD2L1, DHX16, NUCB1, SEC16A, METAP2, TMED2, NUP35, ARHGAP11A, EIF5B, MRPS16,
LARS2, MAEA, TIPRL, GTF2F2, POGZ, NCAPD2, CREBBP, POP4, CYB5R4, UTP23, MRPL16, CCNK, PSMC4, SMG5, HSPA14, ZNF253, RANBP2, TRAF2, PSMD8, EIF4E, H2AX, PIK3R4, UTP11, PKM, PSMD12,
DOHH, GOLGA6A, NDE1, ANAPC10, DOLK, RPL30, COG4, ANAPC15, MIOS, UTP6, NAF1, NCKAP1, MSL1, DSCR4, COX7C, EXOSC3, MRPL39, ZNF284, BAP1, UQCRC2, INS, EXOC4, ZNG1C, ATIC, FNBP4,
EXOC5, RBM42, HOXD13, TSEN54, AATF, ATP6V1C1, MRPL34, GFER, MTPAP, PTMA, YBX1, USP37, BRCA1, DNTTIP2, OTOP1, ARRB1, CYFIP1, MED27, HECTD1, MRPL35, BTBD9, MRPL15, SKP2, EED, GMNN,
RCC1L, C9orf78, MBTD1, KCNC3, MED21, NDUFA2, DDX5, MRPL45, H2AC12, NOC2L, TIMM23, SURF6, PFDN5, CUL3, MCRS1, SDAD1, H3C13, NAA25, GRB2, CD2BP2, ORC3, PPY, LENG8, RTF2, ZWINT,
RNPS1, VARS2, RPL34, ZNF676, ZNF317, VIRMA, GSDMA, WDR59, DCTN4, CHTOP, DDX46, RTRAF, AAAS, MRPS5, MRPL12, DNAJB6, TPT1, TIMM13, TUBGCP6, IYD, DDX19B, H2BC6, UBE2Q1, TPR, CPNE7,
TMEM184A, PRDM10, ATP5MG, VPS35, CPOX, DNAJA3, PDCD6, SET, TMED8, CDAN1, UROD, COG7, MRPS18B, H2AZ1, TIMM9, ARF1, KAT6A, OR11H1, SPRR2G, DDX52, NUP62, ZNF442, DIMT1, FRG2C, VPS18,
OR2T3, LIN52, MRPS27, MST1, ARHGAP11B, NBPF3, TGFB1I1, NOL11, RFC4, ZNF687, MRPS12, YY1, ZFP90, CCDC59, KNL1, CBX1, OSBP, CDC73, KRT10, RSRC2, BTF3, TOMM20, EXOC2, XPR1, RBM4,
OR1E2, SUPT3H, GTF3C2, TAF10, EXOC7, CFD, POLR3D, SDC1, CHMP1A, SPDYE2, CEP85, SDHAF2, BRF1, NPEPPS, IMPDH2, NKAPD1, HSCB, SRP68, GTF2I, EMC1, WSCD2, BCL9L, MPHOSPH6, HMGB1, RNF20,
TRIM28, ATRIP, COX5A, ZNF816-ZNF321P, RARS1, DICER1, USP39, ACOT12, PARS2, LAMTOR2, UXS1, VMA22, SMARCA5, SLC25A26, ATP6V1B2, KMT2A, NDUFAB1, BICDL2, RPL7L1, MED15, SPCS3, LRPPRC, NPM1, TNNT2, RNF40,
PPP1CA, NUDCD3, SRPRB, YTHDC1, KIF18B, SEC63, NUMA1, SPRTN, ATP5F1C, IPPK, GRK2, LSM11, KRTAP5-9, NDUFB3, ABT1, ETFB, MEX3A, RPS19BP1, KANSL1, NDUFS1, SPATA31A6, TMCO6, ATP5PO, MRPS22, SMC6,
ANKS6, CFDP1, UNC50, RPP38, ARID3A, CAND1, UBALD1, IER3IP1, ISG20L2, DNMT1, DDX19A, PPAN-P2RY11, ZBTB7B, CS, RPS21, CAMLG, CPSF6, CENPC, TPI1, WDR25, ALYREF, ZNF335, GTF3C1, VMA12, ACIN1,
TBC1D3B, QRSL1, SARNP, OGDH, RPL41, KIF2C, PPIH, KANSL2, ERCC3, GTF2H3, UBE2C, AGAP5, NUP107, DLG1, AAMP, AURKAIP1, MTG2, PXN, KIDINS220, TALDO1, HSPE1-MOB4, MRPL10, TFAP2C, FXN, MRPS6,
DBF4, ARMC5, POLR3E, NSMCE2, TPP2, ATP6V1H, DRG1, TRMT10C, COX5B, GTF3C6, BRD4, BRD8, UTP25, SUGT1, KIF18A, USP10, ARHGEF7, INTS2, RPS27, NUDT4, PALB2, EXOSC1, PSG8, MRPL3, GRHL2,
MYADM, CCDC106, POP1, TRMT5, DOT1L, RPSA, CCAR1, CYP2A13, TSFM, RAD51C, EMC7, ATP5F1E, GEMIN7, FNTA, MRPS14, H2AC20, METTL1, CCT7, PNISR, UQCRFS1, TMSB10, KAT5, PABPN1L, YAP1, HARS2,
MRPL27, RAB35, RPS10, GGTLC1, TRIM37, ANAPC13, SRF, H3-3A, GTF3C5, TPRKB, OR2A25, MRPL41, CHLSN, PPIA, SMC5, URM1, CBLL1, CCDC144NL, ARGFX, USF2, JMJD6, MKNK1, PPM1G, MRPL17, SLC35B1,
CENPE, TTF2, GTF2H2, NT5C3B, BET1, MRPL32, TAF6L, RARS2, OR2M3, FERMT2, GLE1, COQ4, EXOC1, RABIF, PFN1, DHX9, CCP110, HSF1, TAF12, CTBP2, PSD4, RAB11A, ZFR, NDUFA8, POLD2,
NOS1AP, OR7D4, SRP9, PPRC1, NSRP1, PPA1, MRPS10, TAF1D, ADRM1, HDAC1, HSPA8, CHGA, COX10, SUPT7L, FDXR, CEP152, PNKP, MRPL28, ADNP, DLST, KCNJ4, CCDC144A, INTS8, NUMBL, OLFML3,
RPL28, COX6C, KRTAP21-1, SPTLC1, SAMM50, TCERG1, YEATS2, SNRNP40, TUBA3D, LARP7, EIF4B, BNIP1, ITGAV, CENPH, DHFR2, GATAD2A, MAPKAP1, ITGB7, TAF13, NDUFB8, SMAGP, SETDB1, RRP36, GOLGA6L10, RAD9A,
INO80B, H2BC15, NGDN, TFAM, SYT1, MICOS13, ZFP69B, PSMG2, MRPL2, SPATA13, GYS1, TIMM22, TRPV3, VPS33A, OGFOD1, CHTF18, COX15, CDRT15P3, NDUFB6, BOLA2, SERF2, POP7, SCNM1, CTU2, ERBB2,
TWNK, ZNF692, HEMK2, VEZT, MRPS35, NDUFA6, NBEAL1, PGM3, NFKBIE, THAP12, PPP1CB, NDUFA11, ZNF24, ESR1, WHAMM, WBP1, NDUFB4, OGFR, H2BC3, ZNF254, DIDO1, PTPN11, TSC22D2, PRAMEF17, OR4E2,
ADAT2, BCS1L, CWC25, ELOA3BP, NDUFB7, RIPK3, SNRPA, FGF10, TUBA1A, FOXA1, PDCD5, MRPL20, C19orf25, ZNHIT1, CLDND1, METTL17, PTBP1, OR51I2, ZMIZ1, UNC45A, ZMYND8, SLC16A3, TUBB3, MRPL13, RND1,
NASP, PPME1, ANKHD1-EIF4EBP3, INTS12, ZNF155, NUBP2, SMUG1, NUP50, UBA6, H2AC4, PFDN4, PGAM1, OR1D2, TNPO1, TIPARP, MRPS25, SNRNP48, GFM1, AASDHPPT, CUL7, DNM1L, MRPS18C, PI4KB, GSTT2B, ARPC4,
PGPEP1, LEMD2, BPTF, SPRR2F, KLHL11, RAB7A, CCNL1, CR1L, SGPP1, VPS29, NPHS1, MAPRE1, COA7, SCAF1, OR7A10, SLC7A8, LCMT1, NBAS, MED31, LAMTOR3, MRGPRE, UBAP2L, ZNF468, UFSP2, RNF168,
ELOC, STAT5A, SP1, MRPL55, UQCRC1, GTF2F1, MOG, TUBB8, HEATR3, CTR9, VPS51, BCL9, LIN37, POLE3, PTP4A2, DNAJC11, DAP3, TUBD1, TMEM127, PRPF39, CAP1, ARMC6, RAC1, ZNF763, COX17,
GAK, SLX9, COX6B1, CA9, DDA1, ASB4, DPY19L2, HCRTR1, WDR7, ORC5, CENPT, CORO7-PAM16, PET117, IGSF3, OR8A1, MT2A, HAPLN2, FAAP24, H2AC13, OR8D1, ITGB5, KRT8, LIAS, CENPP, PNO1,
DDX6, TRIP12, GAR1, NDUFAF3, BHMT2, LURAP1L, TMEM167A, PTCD1, CYS1, ANGEL1, KHSRP, CA5A, CRIPTO, TVP23C, MSRB1, ATXN10, MZF1, FASTKD5, BDP1, PAK2, ZNF133, TEX2, TXNRD1, STON1-GTF2A1L, GOLGA8R,
ACTR1B, EXOSC9, NPIPA1, GART

Screen: Cell-essential genes in ZR-75-1
To identify gene hits at an FDR < 0.05, ORCS estimated FDRs for the CERES Avana dataset using customized gold-standard positive and negative sets of genes. The custom positive set included genes essential in at least 90% of cell lines in both the CERES Avana dataset (PMID:29083409) and the 10 lines included in Bertomeu et al. (PMID:29038160). The custom negative set included genes essential in zero cell lines from one of the two datasets and in <=10% of the other dataset.
Cells: ZR-75-1 (Breast Cancer Cell Line)
Setup: Timecourse, 21 Days
Phenotype: cell proliferation
